# BRD-A15079084_phorbol-12-myristate-13-acetate (PMA)_HT29_6.0_h_10.0_um

Organism: Homo sapiens
Source: Harmonizome dataset LINCS L1000 CMAP Signatures of Differentially Expressed Genes for Small Molecules
Set type: small molecule perturbation
Association: gene-small molecule associations by differential expression of gene following small molecule perturbation
Measurement: gene expression by L1000 assay

Increased expression (30):
- 1060P11.3
- CD24 (CD24 molecule)
- CD40 (CD40 molecule)
- CD55 (CD55 molecule (Cromer blood group))
- CD9 (CD9 molecule)
- CDKN1A (cyclin dependent kinase inhibitor 1A)
- CREB3L2 (cAMP responsive element binding protein 3 like 2)
- DDIT4 (DNA damage inducible transcript 4)
- DNAJB9 (DnaJ heat shock protein family (Hsp40) member B9)
- DUSP5 (dual specificity phosphatase 5)
- FOSL1 (FOS like 1, AP-1 transcription factor subunit)
- FOXO3 (forkhead box O3)
- GCNT3 (glucosaminyl (N-acetyl) transferase 3, mucin type)
- GRB10 (growth factor receptor bound protein 10)
- IDS (iduronate 2-sulfatase)
- IGL (immunoglobulin lambda locus)
- ISG20 (interferon stimulated exonuclease gene 20)
- KCNK1 (potassium two pore domain channel subfamily K member 1)
- LAMA3 (laminin subunit alpha 3)
- LAMB3 (laminin subunit beta 3)
- MAFF (MAF bZIP transcription factor F)
- MIR22HG (MIR22 host gene)
- MSLN (mesothelin)
- MYO6 (myosin VI)
- RELB (RELB proto-oncogene, NF-kB subunit)
- SAT1 (spermidine/spermine N1-acetyltransferase 1)
- SDC4 (syndecan 4)
- SOX4 (SRY-box transcription factor 4)
- SQSTM1 (sequestosome 1)
- SULT1C2 (sulfotransferase family 1C member 2)

Decreased expression (13):
- AASDHPPT (aminoadipate-semialdehyde dehydrogenase-phosphopantetheinyl transferase)
- CDC7 (cell division cycle 7)
- DACH1 (dachshund family transcription factor 1)
- DDX10 (DEAD-box helicase 10)
- MAPKAPK5 (MAPK activated protein kinase 5)
- MSMO1 (methylsterol monooxygenase 1)
- NME4 (NME/NM23 nucleoside diphosphate kinase 4)
- POLE2 (DNA polymerase epsilon 2, accessory subunit)
- S100A8 (S100 calcium binding protein A8)
- SKP2 (S-phase kinase associated protein 2)
- SPR (sepiapterin reductase)
- UNG (uracil DNA glycosylase)
- ZNF652 (zinc finger protein 652)
